Icatibant
Homo sapiens, Enrichr library Proteomics Drug Atlas 2023

Set type: proteins whose abundance changes after treatment with a compound
Resource: https://www.nature.com/articles/s41587-022-01539-0

Up-regulated or higher (145):
- CD320 (CD320 molecule)
- FANCC (FA complementation group C)
- FAM53C (family with sequence similarity 53 member C)
- REPS2 (RALBP1 associated Eps domain containing 2)
- TFR2 (transferrin receptor 2)
- SOD1 (superoxide dismutase 1)
- LYST (lysosomal trafficking regulator)
- RPL3L (ribosomal protein L3 like)
- NCS1 (neuronal calcium sensor 1)
- ANP32A (acidic nuclear phosphoprotein 32 family member A)
- TAF1D (TATA-box binding protein associated factor, RNA polymerase I subunit D)
- ZNF428 (zinc finger protein 428)
- ARHGAP8 (Rho GTPase activating protein 8)
- RPAIN (RPA interacting protein)
- LANCL3 (LanC like family member 3)
- ALKBH7 (alkB homolog 7, RNA demethylase)
- PPIE (peptidylprolyl isomerase E)
- PAIP2 (poly(A) binding protein interacting protein 2)
- RAC2 (Rac family small GTPase 2)
- UCK1 (uridine-cytidine kinase 1)
- MAP3K20 (mitogen-activated protein kinase kinase kinase 20)
- GPRASP2 (G protein-coupled receptor associated sorting protein 2)
- MTUS2 (microtubule associated scaffold protein 2)
- DBNL (drebrin like)
- KLHL20 (kelch like family member 20)
- RPUSD4 (RNA pseudouridine synthase D4)
- RLIM (ring finger protein, LIM domain interacting)
- APEX2 (apurinic/apyrimidinic endodeoxyribonuclease 2)
- EEF1AKMT1 (EEF1A lysine methyltransferase 1)
- SUMO1 (small ubiquitin like modifier 1)
- PIGL (phosphatidylinositol glycan anchor biosynthesis class L)
- PIMREG (PICALM interacting mitotic regulator)
- NTN1 (netrin 1)
- MEX3C (mex-3 RNA binding family member C)
- ABHD15 (abhydrolase domain containing 15)
- COA5 (cytochrome c oxidase assembly factor 5)
- IFITM3 (interferon induced transmembrane protein 3)
- CYBA (cytochrome b-245 alpha chain)
- PRMT8 (protein arginine methyltransferase 8)
- COPZ1 (coat protein complex I subunit zeta 1)
- CARD10 (caspase recruitment domain family member 10)
- DONSON (DNA replication fork stabilization factor DONSON)
- ELOB (elongin B)
- TRIM62 (tripartite motif containing 62)
- DUSP6 (dual specificity phosphatase 6)
- JPT1 (Jupiter microtubule associated homolog 1)
- SELENOI (selenoprotein I)
- UBE2C (ubiquitin conjugating enzyme E2 C)
- RPLP1 (ribosomal protein lateral stalk subunit P1)
- GINS4 (GINS complex subunit 4)
- IFNAR1 (interferon alpha and beta receptor subunit 1)
- LDB1 (LIM domain binding 1)
- PPP2R3A (protein phosphatase 2 regulatory subunit B''alpha)
- PRPF38A (pre-mRNA processing factor 38A)
- VAMP8 (vesicle associated membrane protein 8)
- ANKRD10 (ankyrin repeat domain 10)
- MSANTD4 (Myb/SANT DNA binding domain containing 4 with coiled-coils)
- GRHL1 (grainyhead like transcription factor 1)
- CLNS1A (chloride nucleotide-sensitive channel 1A)
- DKK1 (dickkopf Wnt signaling pathway inhibitor 1)
- HOXB9 (homeobox B9)
- CDC25B (cell division cycle 25B)
- SP100 (SP100 nuclear body protein)
- RPL29 (ribosomal protein L29)
- BHLHE40 (basic helix-loop-helix family member e40)
- FN1 (fibronectin 1)
- SYAP1 (synapse associated protein 1)
- FAM177A1 (family with sequence similarity 177 member A1)
- CENPI (centromere protein I)
- ELOC (elongin C)
- MAT1A (methionine adenosyltransferase 1A)
- ESAM (endothelial cell adhesion molecule)
- FAM110A (family with sequence similarity 110 member A)
- MIEN1 (migration and invasion enhancer 1)
- DDTL (D-dopachrome tautomerase like)
- BBS9 (Bardet-Biedl syndrome 9)
- UBE2H (ubiquitin conjugating enzyme E2 H)
- TTC9 (tetratricopeptide repeat domain 9)
- DAD1 (defender against cell death 1)
- FCHO1 (FCH and mu domain containing endocytic adaptor 1)
- RPL30 (ribosomal protein L30)
- TOMM22 (translocase of outer mitochondrial membrane 22)
- CTNNAL1 (catenin alpha like 1)
- MICOS13 (mitochondrial contact site and cristae organizing system subunit 13)
- PTMA (prothymosin alpha)
- ALDH1A1 (aldehyde dehydrogenase 1 family member A1)
- FAAH2 (fatty acid amide hydrolase 2)
- KDM4D (lysine demethylase 4D)
- TMEM59 (transmembrane protein 59)
- ARID5B (AT-rich interaction domain 5B)
- EHF (ETS homologous factor)
- ZNF692 (zinc finger protein 692)
- IRF5 (interferon regulatory factor 5)
- MPHOSPH6 (M-phase phosphoprotein 6)
- FASTKD3 (FASTK mitochondrial RNA regulator 3)
- NDUFB11 (NADH:ubiquinone oxidoreductase subunit B11)
- DCAF16 (DDB1 and CUL4 associated factor 16)
- B9D1 (B9 domain containing 1)
- CHCHD4 (coiled-coil-helix-coiled-coil-helix domain containing 4)
- POLR2H (RNA polymerase II, I and III subunit H)
- ZNF557 (zinc finger protein 557)
- PPIL2 (peptidylprolyl isomerase like 2)
- TMEM222 (transmembrane protein 222)
- PLEKHJ1 (pleckstrin homology domain containing J1)
- MAN2C1 (mannosidase alpha class 2C member 1)
- ITGB8 (integrin subunit beta 8)
- CNOT7 (CCR4-NOT transcription complex subunit 7)
- RASSF3 (Ras association domain family member 3)
- ARL6IP1 (ARL6 interacting reticulophagy regulator 1)
- GPRC5A (G protein-coupled receptor class C group 5 member A)
- PECR (peroxisomal trans-2-enoyl-CoA reductase)
- TMEM70 (transmembrane protein 70)
- YBX3 (Y-box binding protein 3)
- SPCS1 (signal peptidase complex subunit 1)
- ATP6V0C (ATPase H+ transporting V0 subunit c)
- CNIH4 (cornichon family member 4)
- BLZF1 (basic leucine zipper nuclear factor 1)
- DNMT1 (DNA methyltransferase 1)
- TRDMT1 (tRNA aspartic acid methyltransferase 1)
- PAQR7 (progestin and adipoQ receptor family member 7)
- SPC24 (SPC24 component of NDC80 kinetochore complex)
- UBE2D3 (ubiquitin conjugating enzyme E2 D3)
- RNF141 (ring finger protein 141)
- TYMS (thymidylate synthetase)
- FAM219A (family with sequence similarity 219 member A)
- GLMP (glycosylated lysosomal membrane protein)
- HMGB2 (high mobility group box 2)
- EFCAB7 (EF-hand calcium binding domain 7)
- NAPB (NSF attachment protein beta)
- MMACHC (metabolism of cobalamin associated C)
- ACTBL2 (actin beta like 2)
- NDUFA6 (NADH:ubiquinone oxidoreductase subunit A6)
- CEP55 (centrosomal protein 55)
- CEBPA (CCAAT enhancer binding protein alpha)
- BRK1 (BRICK1 subunit of SCAR/WAVE actin nucleating complex)
- RPS15 (ribosomal protein S15)
- PCLAF (PCNA clamp associated factor)
- HNRNPA1 (heterogeneous nuclear ribonucleoprotein A1)
- LRRK2 (leucine rich repeat kinase 2)
- HPX (hemopexin)
- NTHL1 (nth like DNA glycosylase 1)
- ZIC5 (Zic family zinc finger 5)
- FBXO41 (F-box protein 41)
- RPA3 (replication protein A3)
- RACK1 (receptor for activated C kinase 1)

Down-regulated or lower (146):
TPM4 JAGN1 SERAC1 ANKRD39 ATXN1L GSTO2 FGG TRIML2 CALHM2 PPP2R5C PPT2 NDEL1 FHIT FAM241B TLE1 TMEM120A IQCJ-SCHIP1 ZNF652 IL17RD CYP4F11 HYKK F13A1 TRIM16 ABCC3 CLU
ZNF564 SH2B3 OBSL1 RASSF7 KLF13 PHF1 TDRD9 SEPTIN4 TRMT2B FGFBP1 ATF6B SFI1 KDELR2 SQSTM1 WWC3 SNX21 ZNF808 BLOC1S3 MAST3 C4BPA CDKN1A CBR1 ZG16B ARHGDIB SERINC5
ACTR3B ZC4H2 HIVEP2 HECW1 LRIG3 TTC8 MSLN PARPBP AMPD1 PIP RAMAC CYP4F22 OGG1 KSR2 B2M ANKRD22 AGPAT2 ZNF516 TMC7 LRRIQ1 GNPTG ARHGEF40 PIK3C2B SERPINB8 TANGO2
DOCK10 CD82 TNFSF9 LRRC8B ST3GAL1 SLC67A1 HKDC1 FAT4 ACTN2 MYBPC1 SLC30A6 ZNF707 CCDC28A AKR1C2 MAN2A2 CBR3 MED8 HBA1 ZNF611 BBS1 OSGIN1 HMOX1 C1QTNF3 ATP6V0A1 ZNF280B
XDH BAHCC1 DEDD2 RGN TFAP2A LACC1 TRIM29 KCNAB1 ZNF264 LCP1 NKX2-8 GFOD1 RAD51D HMCN1 DCHS1 SAXO6 HSPG2 CDKN1B JUN ATF3 VIM ME1 ELOVL6 ABHD4 TCP11L1
DDIT4 SMCR8 HAL ADCY7 MT1X TNFRSF12A AZGP1 NR4A1 MUC16 ATP8B3 SIGMAR1 TULP4 LIPH SERPINE1 ADPRH AFG1L RABAC1 PFN2 NFE2L2 ZNF417 GGT1
